Organism: Homo sapiens
Source: Harmonizome dataset Carcinogenome Chemical Perturbation Carcinogenicity Signatures
Set type: small molecule perturbation
Association: gene-small molecule perturbation associations by differential expression of gene following small molecule perturbation
Measurement: gene expression by L1000 assay

Increased expression (219):
HYOU1, BDH1, CCDC92, PPP1R13B, TLR4, RPL39L, AGL, P4HA2, CCL2, HERC6, TBX2, TIPARP, EVL, BEST1, AGR2, HBA1, SAMD9, OASL, GNA15, PCK2, TPPP, RIN2, CD1D, SNX11, PDIA4,
ADAMDEC1, SLC15A3, TLCD3A, DDX60, IL33, PTAFR, RTP4, CCDC88C, CCR1, ABL1, SMAD9, MX2, CNRIP1, CADM1, MARK2, MFAP4, SCGB1A1, CCL15, ST8SIA4, MUC13, RSAD2, C3AR1, ADIRF, OAS2, SLC35A1,
STX11, CD300C, PRPF3, TLR8, PCDHA10, HNRNPC, NT5M, ALDH1A1, NINL, TCIM, CCRL2, GASK1B, CXCL11, LDOC1, SNX7, MX1, FPR2, DKK2, POGK, MMRN2, FGL2, SNN, TNFSF12-TNFSF13, CLEC7A, RHOBTB2,
RNF170, RGS5, OAS1, LILRB4, ST20-MTHFS, RNASE6, ZNF467, POLM, PRH1, RIGI, PLCH2, SAMHD1, ARPP21, MUC4, TLR1, TIMM17B, IFIT3, ATP2B1, MS4A4A, IFI27, GPR132, GCNT3, IL1B, GIMAP6, DUOX2,
ZNHIT2, SLC7A10, CPE, ABCA6, WT1, GPR25, WDR7, CAPN1, NPTN, AOC3, SLC44A1, TMEM50B, APOBEC1, PIGR, NR0B2, TTI2, CAPN5, NCF2, GULP1, MANF, CASP5, UGT2B17, LYPD1, PSKH1, SIRPA,
HMG20A, FUT3, FCGR3B, FUT6, OAS3, SYNPO, GDF10, PTPRJ, MYH10, ADAMTSL2, MAP2K5, SCN7A, AOAH, PDGFD, UBASH3A, CAPN9, IFIT2, STAU2, FCGR2A, CLCA1, TINF2, GPR137B, TRIM22, CCL7, DPP8,
LAIR1, PANK2, NRIP2, ADRA2A, DMBT1, NTRK1, TCF15, TREM1, SLC25A10, CYBB, RGS9BP, JAG1, TNFSF8, SMPD3, HIGD1B, ZNF253, IFI44L, NAIP, CD86, EDNRA, NEUROG3, IL13RA1, MARCHF1, FABP2, DHX58,
CORO7-PAM16, CCL11, FPR3, BDKRB2, PRCC, ADAP1, ACE, RSPH14, FHL5, TLR7, IFIT1, LRRC19, TRIP4, TRAPPC13, UBE2G1, DCAF10, EPN3, LRRC61, CD4, PMM2, ZEB2, EXOC2, GNAT1, SLC20A2, TMEM144,
C5AR1, SLC38A12, GTF2IRD2B, GABRB3, TACO1, SIGLEC9, CKS1B, KIF16B, TAX1BP3, PLEKHA6, MAP3K11, FKBP5, DEDD, UVRAG, CYP4B1, TMC7, XAF1, RNF111, ZNF646

Decreased expression (132):
NUSAP1 ADI1 MRPS2 KIF20A TARBP1 NPDC1 TRAPPC3 HMG20B CANT1 CD44 PPIC SORBS3 PPP2R5E PSMB7 ENTR1 PRC1 PMPCA NELFB TUBA4A ACAA1 RPS5 MAPKAPK3 FXYD5 RTF1 KRT14
PGM1 RGS2 FLG CD81 GTF3C4 KDM3A IMPDH2 EIF3I SORD EDF1 TMED9 CCT7 COQ4 RRM2 RABAC1 NSMF NDUFAF1 RCC1 RAD23B LOC107986346 TCHH GAD1 NOP10 EMC7 GRWD1
SLC47A1 CRAT ETHE1 ERP29 CD34 PACSIN2 MCOLN3 SH3YL1 AGO1 COTL1 AFG2B SYF2 TCP11L1 RHOC REXO4 TOR1AIP2 CAPN2 FOXD1 S100A7 TMEM87A LAPTM4A PTCD3 PRRC2B GTF3C3 GYS1
RPL18 REEP5 AP2S1 NME2 GNG7 DENR MPV17L-BMERB1 MRPS15 UBAC1 DLST MEMO1 GGCT NUP43 XYLT1 RCN1 PPP1R26 MFAP1 SERPINE2 JMJD7 PTDSS1 SLC17A9 HEXIM1 DNMT3B ZBED1 ASMTL
BMAL2 TUBB4B EEF2 TMEM147 TALDO1 PXMP4 RNF11 CCT8 CTSV UBE2S CDA AMOTL2 QARS1 ATG14 TEX10 DNAJC7 SH3BGRL3 IGF2BP2 AOX1 TYR PUM1 PPP6C FEZ2 ZWINT IVD
TMEM208 PDLIM2 HARS1 ACSF2 PILRB GNG12 SRPX

Set: CRCGN015_MCF10A.TP53.M_24H:B21
dibenz(a,h)anthracene 10.95 um perturbation at 24 h in MCF10A.TP53.M (Carcinogenome)
